Organism: Homo sapiens
Source: Enrichr library SysMyo Muscle Gene Sets
Set type: genes differentially expressed in disease samples or models against controls
Resource: http://sys-myo.rhcloud.com/

Up-regulated or higher (134):
NT5C2 CITED2 FNDC3A ATF3 SETDB2 LRRN1 LAMP1 CCDC18-AS1 RCBTB1 RB1 VASH2 CSGALNACT2 GPC6 RP11-408A13.4 RASSF4 TNFSF4 HOXB-AS1 TOM1 TPP1 EDN1 COG3 PNMA1 RP11-284F21.10 POLI DNAJB5
ANKRD1 WEE1 PF4 CASC15 CAP2 GAS6 DZIP1 SYT14 ARHGAP12 SULF2 REPS2 PTCHD4 TPT1 ZSWIM7 SLC66A2 PTGER4 ELMOD1 WSB1 LMBRD1 XRCC4 TRIM55 UBE2D1 PIGL LRCH1 CELF2
ZKSCAN7 TLCD2 KSR1 GAPLINC OXA1L PTPRK ADA PSEN1 CTD-2260A17.2 SLFN5 ATP9B GYG2 SESN1 SDK1 ADSS1 UCN FBXO10 CUBN ARFGAP3 HPS4 KCNB1 COMT CCNY ATP6V0A1 SRR
SLC12A6 AR FANK1 SHD KLHL41 BABAM2 ATP6AP2 MSC-AS1 ST8SIA2 TST PGM2L1 PHLDB3 CDH13 SUGT1 GLIPR2 GALNT16 SLC7A7 RBM24 TULP4 IFT70A DUSP10 ANTXR1 CASK JMJD1C CDC42EP3
CLN8 IGDCC4 BACH1 ALDH6A1 CDH15 GRN ATP11A SYNPO2L LHPP ZNF487 SLC9D1 MARF1 FLII DSEL RBKS CAPRIN2 CUEDC2 PVALB TOM1L2 LY96 ASPHD2 CH25H RP11-462G12.1 ENTPD6 PRAF2
GNPTAB ARHGAP9 LRP4 RHOBTB1 DTWD1 PSG5 MRPS31 IGIP TMEM260

Gene set: MGS635 Human rhabdomyosarcoma alveolar v embryonal GSE8840
Study: GSE8840
